Organism: Rattus norvegicus
Source: Enrichr library DrugMatrix
Set type: genes differentially expressed in rat or human cells and tissues after a compound
Resource: https://ntp.niehs.nih.gov/drugmatrix/

Up-regulated or higher (297):
Micos10, Kgd4, Ccni, Hprt1, Rnf10, Shmt2, Nipsnap3a, Tmpo, Ppp1cc, Ddx27, Bri3, Rps11, Ibsp, Uba2, Dusp2, Pan3, Mybl2, Ep300, Popdc2, Rpp30, Rpl13a, Tubb4b, LOC685548, Rac1, Sf3b3,
Rnps1, Tln1, Prps1, Bcas2, Mmp2, Guk1, Zfp638, Rpl12, Cndp1, Mrps5, Srrm2, Papola, Atp5f1a, Rrp7a, Polr2f, Lamp1, Nfe2l2, Farsb, Gsta2, Zmat2, Taldo1, Hmgb2, Virma, Ybx3, Parp2,
Cdc45, Dlgap5, Dnd1, Mrpl53, Akt2, Ctbp1, Pld2, Adss2, Rfwd3, Sert1, Rpl29, Hnrnpa1, Minpp1, Ypel4, Kel, Hnrnpf, Tacc3, Tceal8, Ccna2, Rab5if, Fgl2, Snx5, Lgals3bp, Sertad2, Rpl39,
Rbm3, Atp5po, Mthfd2, Hmga2, Mrps12, Cltc, Prc1, Gripap1, Banf1, Tram1, Ssna1, Clk3, Rb1, Tfrc, Zmynd8, Smim14, Adora3, LOC120102456, Larp1, Rpl23, Ywhah, Atp6v1a, Gata1, Pcmtd2, Adra1b,
Maf, Psmc5, Hmox1, Npy, Pip5k1b, Prg2, Fads1, Tarbp2, Eri1, Gclm, Mob2, Stradb, Alpk3, Scn4a, Mdc1, Fth1, Btf3, Pgk1, Sod1, Rps20, Rrm1, Tk1, Dusp7, Gspt1, Ptgds,
Mpst, Cd1d1, Pdia3, Pecr, Nptxr, H2az2, Tbca, Ifrd2, Zc3h15-ps3, Hk1, Ddx54, Rmnd5a, Hmgb1, Gypc, Ssx2ip, Psma1, Myef2, Sars1, C1qbp, Hectd1, Faap24, C1qc, Glul, C17h6orf62-ps1, Tnf,
Hipk1, Med1, Ccnt2, Katnbl1, Paxip1, Pcbp1, Eif3h, Glod5, Pkd2, Prkar2a, Creg1, Pola2, Mcm5, Rnf187, Dapk1, Fbl, Abcb10, Ghdc, Lsm12, Mrfap1, Zfp644, Baat, Pklr, Nedd4, Slc40a1,
Rps6, Snx3, Larp4b, Ctla2a, Lsm14a, Amfr, Fermt3, Rps5, Tsc22d1, F5, Oser1, Camk2n1, Mier1, Ankrd13c, Rpl6, Pts, Cs, Sft2d1, Clcn1, Cux1-ps1, Urod, Mtmr2, Asxl1, Hmbs, Vps51,
Ptpa, Sec11a, Rps19, Morc3, Usp1, Inhbe, Tuba1b, Dazap1, Fam111a, Cbln2, Hspe1, Cks2, Cdca4, Tardbp, Btg2, Swi5, Rpl35a, Gapvd1, Cdkn2c, Trak2, Nedd4l, Txn1, Rps7-ps20, Memo1, Apeh,
Ube2v2, Ca2, Fam117a, Cdc42, Vdac3, G3bp2, Atp2b1, Usp5, Jchain, Psmd3, Nlgn2, Cdk1, Mki67, Cpeb4, Gphra, Cenpt, Esd, Dnajc8, Incenp, Septin5, Vwf, Mtch2, Sdhb, Wbp2, Son,
Hnrnpk, Cul3, Ncapd2, Pabir1, Mgat3, Ran, Capn15, Fmnl3, Dek, Clta, Smap2, H1f0, Kcna2, Tacr1, Papss1, Raly, Fcf1, Sltm, Top1, Ubxn6, Tjap1, Lage3, Cox18, Ndufb11, Nap1l1,
Zfand6, Fech, Snrpel1, Dynll1, Emb, Alad, Ppp4r3a, Ppp1r9b, Eef1e1, Gins1, Hrg, RBMXRT, Cxxc5, Pnp, Cyb5a, Cd2bp2, Alox15, Rack1, Ptpn11, Dennd5a, Irf9, Dnajc9

Down-regulated or lower (303):
Abtb1, Acp5, Actl6a, Adam15, Akap17a, Akr1a1, Alas2, Alox5ap, Anp32a, Anp32e, Anpep, Anxa1, Ap1s2, Ap2m1, Arap1, Arhgap11a, Arhgap45, Arhgdib, Arhgef3, Arid2, Arl4a, Arl5c, Arpc1b, Arrb2, Arrdc1,
Atf6b, Atosb, Atp1a3, Atp5mc1, Atp5mc2, Atp5mc3, Atp6ap2, Atp6v0b, Atp6v1c1, B3GNT1, Babam2, Bach1, Bloc1s2, Bnip2, Bola1, Bzw1, C1qa, Calm2, Calm3, Capg, Card19, Ccdc12, Ccl6, Cd36, Cd37,
Cd53, Cd63, Cd74, Cdc50a, Cdipt, Cdk11bl1, Ceacam1, Chst12, Cirsr, Clec4a3, Cln6, Clns1a, Cnot9, Cnppd1, Cog2, Col10a1, Col1a1, Col2a1, Col6a3, Col9a2, Commd8, Comp, Cops4, Cotl1, Cox17,
Cox5a, Csde1, Cstb, Ctsz, Cxcl12, Dennd4b, Dhrs1, Dnase1l3, Dnmt1, Dpp7, Dstn, Eif2s1, Eif4a1, Emc6, Erp29, Etf1, Fam120a, Fbxl5, Fbxw5, Fcna, Fcnb, Flna, Furin, Gbe1, Gda,
Ggh, Git2, Gmfg, Gpc1, Gpnmb, Gpsm3, Gpx3, Grn, Gss, Gtpbp2, Gusb, Hal, Hck, Hmgn3, Hnrnpm, Hopx, Hp, Id3, Ifit1, Ifngr1, Igfbp5, Il16, Ip6k1, Iqgap3, Isca1,
Itm2c, Itpa, Jak3, Kat2b, Khk, Klf6, Kmt5c, Lcn2, Ldha, Ldhal1, Lgals3, Lig4, Lilrb4, Limd2, LOC100910973, LOC120101643, LOC366772, Lrba, Lrg1, Lsm8, Lsp1, Lyz2, Macroh2a1, Map2k1, Map4k3,
Mif, Mmp9, Mpp1, Mrpl17, Mrps23, Msl2, Msrb1, Mtarc2, Mvd, Myh9, Ncln, Ndufa3, Nedd8, Cbfb, Nkg7, Nop53, Nsa2, Nsun2, Nudt16l1, Nufip1, Nup210, Oas1k, Orm1, Osbpl9, Ostf1,
Otud3, Padi3, Pcolce, Pdcd7, Pgam1, Pgap6, Pglyrp1, Phb2, Pik3cd, Pitpnm1, Plac8, Plbd1, Plod2, Pnrc1, Polr2g, Ppp1r18, Prdx1, Prf1, Prkd3, Prph, Psma2, Psma4, Psmb10, Psmb3, Psmb7,
Psmb9, Psmc2, Psmc4, Psmd13, Psmd2, Psme4, Ptpn18, Ptpn6, Pttg1ip, Puf60, Rab11a, Rab27a, Rab29, Rab4b, Rai14, Rasa3, Rassf5, Rbm10, Rbm8a, Rcn3, Rgr, Rgs2, Rhoc, Rhog, Rnaset2,
Rnpep, Rpia, Rpl10a, Rpl21, Rpl32, Rps10, Rps15, Rps17, Rps3a, Rsad2, RT1-Da, RT1-DMb, S100a4, S100a9, Sae1, Sdf2l1, Selenop, Selenow, Septin1, Septin9, Serp1, Serpina3m, Skap2, Slc6a18, Slc7a7,
Slpi, Smco4, Smox, Sparc, Spp1, Sptbn1, Srgn, Srsf5, Stat3, Stk10, Stk38, Stmn1, Strip1, Stt3b, Sub1, Sumo3, Tagln2, Tgfbr1, Tmcc2, Tmed9, Tmem14c, Tmem223, Tmem50a, Tnc, Tnfsf12,
Tollip, Tor1aip1, Tpm4, Tpsb2, Tspan8, Ttn, Txnip, Tyrobp, Ube2b, Ubl3, Unc93b1, Use1, Usp3, Vdac2, Vim, Vps36, Vsir, Wbp1l, Wdr1, Wdr45, Wipf1, Xpo7, Ypel3, Ythdf1, Zdhhc16,
Zfp36, Zfp36l1, Zranb3

Gene list: Sodium Arsenite-10 mg/kg in Saline-Rat-Bone marrow-3d
